Gene set: LMCD1
Species: Homo sapiens
Database: Harmonizome dataset LINCS L1000 CMAP CRISPR Knockout Consensus Signatures
Description: LIM and cysteine-rich domains 1. This gene encodes a member of the LIM-domain family of zinc finger proteins. The encoded protein contains an N-terminal cysteine-rich domain and two C-terminal LIM domains. The presence of LIM domains suggests involvement in protein-protein interactions. The protein may act as a co-regulator of transcription along with other transcription factors. Alternate splicing results in multiple transcript variants of this gene. [provided by RefSeq, May 2013] (NCBI Entrez Gene Database, 29995)
Link: https://ncbi.nlm.nih.gov/gene/29995
Set type: gene perturbation
Association: gene-gene associations by differential expression of gene A following perturbation of gene B
Measurement: gene expression by L1000 assay

Increased expression (249):
RPS4Y1, DNAJA3, CD40, BST2, MAGEA3, AIM2, FGG, CXCL10, CXCL13, TNS3, ARNT2, KDM5D, LGALS3BP, CXCL9, HSPA1A, SLC20A1, PLXNA1, FGA, TIMP3, SEMA3C, LGALS13, TFAP2C, GZMA, L1CAM, TBX3,
MET, RUNX3, EIF1AY, TXLNA, TENT4A, TGM2, LAMB3, CADM1, IL7R, IGFBP1, FKBP11, CXCL11, WARS1, PIK3CD, ALB, AMIGO2, CCL5, KYNU, NAV2, COL4A5, PKD1P1, FOSB, CCNL2, IL6, RRBP1,
AXL, COL15A1, GZMK, TNFRSF10B, IL2RB, IDO1, PNN, BRD4, KRT17, COL4A6, ISG15, MIR22HG, ITPR3, HSPH1, ADCY1, GBP1, C4BPA, IL10RA, KCTD5, JCHAIN, SLC38A1, MPRIP, NKG7, PIEZO2, NID1,
HMOX1, NVL, FN1, PRAME, TNFSF10, COL7A1, ERBB3, FAM13A, COL4A2, NPIPA1, GOLGB1, PLXNB2, FABP4, XPO6, RBM26, CD93, SEMA4C, PLVAP, UGT2B17, FNBP4, RABEP2, MAGEA4, APOBEC3B, GNAS, FBLN1,
XAF1, MAGEA12, CD55, ITGA3, CARD10, ACADVL, CREB3L2, OASL, MAGEA1, IFI44L, LYST, MX2, EXT1, IKBKE, CAV1, TGFBI, GRK5, MAVS, COL16A1, FOXF2, LRP8, PMP22, PLPP2, PCDH17, PPFIA1,
PPFIBP2, AKR1B10, AOC3, C9, CLEC2B, ZBTB35, SF3B1, MMP11, GLA, IGSF3, ID1, ACTN4, STX16, A2M, EGFL6, IGF2R, PLA1A, AP3D1, PRKCZ, MOCOS, NMNAT2, SKIC2, SNAP25, RANBP2, GAB2,
GNA11, VCP, ODC1, NPC1, FLT1, GOLGA8A, PACSIN2, RPN2, C3, INSR, TIMM13, IGHMBP2, IGF2BP3, EXOC7, KMO, TRIM14, OPN3, CEBPB, OAS1, LOXL2, HLA-DPA1, USP13, GABRE, OLFML2A, ITIH5,
LBH, USP11, SS18L1, EIF3B, TAX1BP1, CD8A, HOXD1, NLRP2, NSFL1C, UCKL1, DUSP7, APOB, KRT18, GZMH, DUSP5, TBL1X, EFS, PRRC2C, MX1, CLDN1, ABCC3, RRAGA, SLC22A1, MCM2, ANO1,
GTF3C1, PGGHG, TBC1D8, LY6E, SNRNP70, SLIT2, ATP9A, PTP4A3, SNAI2, OBSL1, PSMD2, ITIH2, UBR4, AKR1C2, LTBR, NXF1, SLCO4A1, PDZD2, FHIP2B, DROSHA, TCIRG1, NKTR, KANK1, APOH, SLC39A14,
FGB, NCOR2, SETD5, CROCCP2, SCUBE2, NIT1, ESF1, MGRN1, CFB, DNAJA1, ZNF512B, MAPK8IP3, RIN2, MAN2A1, PMM2, TSPYL2, PEG10, ANKLE2, GPATCH8, MFAP4, SOCS1, KHNYN, CCR2, UPP1

Decreased expression (250):
SSBP2, LTF, MAP7, S100P, S100A8, LCN2, NFATC3, ID4, XIC, S100A9, EMX2, PITX3, TIMM22, SLC4A4, NUSAP1, NEBL, BMP4, CHI3L1, PRUNE2, DIRAS3, CXCL12, TMEM47, ARID4A, FABP7, DOK5,
CRISP3, KLK6, HTRA1, AOC1, WDR7, FGFR3, AMACR, GAS1, BBOX1, PEG3, NME5, MAL, CRYAB, MLF1, SOSTDC1, BAMBI, CAMP, TCN1, KRT19, LYZ, POLE2, PNMA2, SPON1, B3GNT2, STEAP1,
TPM4, GCA, GPM6A, RAB23, IGLL1, SLC44A4, ESRP1, FAR2, RGS4, HMGB2, TSPAN1, GUCY2C, FAM107A, DEPTOR, S100A14, PCP4, NUDT11, DACH1, ANGPT1, CEMIP, IDH2, MYB, PLSCR4, FCN1, PRG2,
CLC, ANXA1, GATM, PRKAR2B, FABP5, CEACAM6, CETN2, PTPRN2, SPATA7, LAMP5, NPR3, SPINK2, SCGB2A1, SH3YL1, SCG5, KLK10, TCEAL1, PDP1, TPD52L1, FLRT3, EFHC2, C1orf54, DEFA4, MEN1, QPCT,
GFAP, SELL, CLDN10, IGFBP2, CTSG, GAP43, TNNT1, VCAM1, ZDHHC6, MYCN, CDH3, S100A12, ERG, ZNF329, HPF1, ABLIM1, ALDH1A1, HOPX, RSL24D1, SCRG1, ITM2A, KLHDC8A, MANSC1, SLC1A1, DCN,
DLK1, BGN, LEPR, ENDOD1, CSTA, TNFAIP6, PDZK1IP1, CLEC11A, DDAH2, SERPINE2, RLIG1, ASRGL1, GBE1, PROM1, PELI2, WLS, CPVL, MAP2K5, COMMD10, NPY, SMC1A, BHLHE41, CLDN8, SLC1A3, PCOLCE2,
BANK1, CAPZA2, ADCY2, ENC1, MACROH2A1, RAB11A, CEACAM8, SASH3, UCHL1, VNN1, MMP1, ENPP4, DPEP1, TSPAN6, HBD, SH3BGR, MT3, MGAM, TCF21, FST, SELENOT, SLN, PCDH9, ICA1, RAB25,
GLOD4, CD9, IMPA2, ATP2C2, FCER1A, RPRD1A, C7, ANK2, SMAGP, SKIC8, SFXN1, PPBP, DSG3, PEX11A, PLBD1, AUTS2, GSTM3, EPCAM, LEFTY1, CRYL1, SLC15A2, GUCY1B1, ICAM2, LSM2, PDZD8,
CXCL14, USH1C, AGTR1, PMP2, SH3GL3, BPI, NOP10, PDLIM3, IGFBP5, CPA3, LGR5, DDX11, RNASE2, TSPAN5, MAP3K5, RPS5, NFASC, ZNF274, ACYP1, MACIR, LTBP1, CXCL3, TCL1A, AQP4, CNR1,
DNTT, NRCAM, FJX1, SOX9, HSD11B1, TMEM38B, ARHGAP6, MRPL42, HS2ST1, H2AC25, RPL26L1, ZFP36L1, TMEM231, EAPP, SRPX2, MAOB, TMEM176A, MME, SDHAF3, PCSK1N, SLC39A8, TXNIP, PADI4, TPGS2, ACE2
